Organism: Homo sapiens
Source: Harmonizome dataset Carcinogenome Chemical Perturbation Carcinogenicity Signatures
Set type: small molecule perturbation
Association: gene-small molecule perturbation associations by differential expression of gene following small molecule perturbation
Measurement: gene expression by L1000 assay

Increased expression (31):
- C2CD2 (C2 calcium dependent domain containing 2)
- CANT1 (calcium activated nucleotidase 1)
- PLSCR1 (phospholipid scramblase 1)
- CXCR4 (C-X-C motif chemokine receptor 4)
- ALG8 (ALG8 alpha-1,3-glucosyltransferase)
- CLNS1A (chloride nucleotide-sensitive channel 1A)
- TCFL5 (transcription factor like 5)
- USP7 (ubiquitin specific peptidase 7)
- TCEA2 (transcription elongation factor A2)
- NARS2 (asparaginyl-tRNA synthetase 2, mitochondrial)
- FAIM (Fas apoptotic inhibitory molecule)
- HLA-DRA (major histocompatibility complex, class II, DR alpha)
- FGFR4 (fibroblast growth factor receptor 4)
- THAP12 (THAP domain containing 12)
- RSF1 (remodeling and spacing factor 1)
- AAMDC (adipogenesis associated Mth938 domain containing)
- ANO10 (anoctamin 10)
- OLFML2B (olfactomedin like 2B)
- HLA-DRB1 (major histocompatibility complex, class II, DR beta 1)
- TMEM186 (transmembrane protein 186)
- GAB2 (GRB2 associated binding protein 2)
- POLE2 (DNA polymerase epsilon 2, accessory subunit)
- CCNE2 (cyclin E2)
- UTP18 (UTP18 small subunit processome component)
- NME1 (NME/NM23 nucleoside diphosphate kinase 1)
- PSMA6 (proteasome 20S subunit alpha 6)
- FHL2 (four and a half LIM domains 2)
- CAPZA2 (capping actin protein of muscle Z-line subunit alpha 2)
- MAP3K5 (mitogen-activated protein kinase kinase kinase 5)
- CCDC90B (coiled-coil domain containing 90B)
- NAA15 (N-alpha-acetyltransferase 15, NatA auxiliary subunit)

Decreased expression (39):
- STXBP2 (syntaxin binding protein 2)
- DSG2 (desmoglein 2)
- PRPF4 (pre-mRNA splicing tri-snRNP complex factor PRPF4)
- GDF15 (growth differentiation factor 15)
- MSMO1 (methylsterol monooxygenase 1)
- KRT14 (keratin 14)
- NR2F6 (nuclear receptor subfamily 2 group F member 6)
- SNCA (synuclein alpha)
- COPS7A (COP9 signalosome subunit 7A)
- ACAA1 (acetyl-CoA acyltransferase 1)
- HS2ST1 (heparan sulfate 2-O-sulfotransferase 1)
- ARID4B (AT-rich interaction domain 4B)
- TRIB3 (tribbles pseudokinase 3)
- CREB1 (cAMP responsive element binding protein 1)
- BPHL (biphenyl hydrolase like)
- ZNF79 (zinc finger protein 79)
- RAI14 (retinoic acid induced 14)
- S100A1 (S100 calcium binding protein A1)
- NGRN (neugrin, neurite outgrowth associated)
- NOCT (nocturnin)
- SLC31A1 (solute carrier family 31 member 1)
- PGPEP1 (pyroglutamyl-peptidase I)
- TBC1D8 (TBC1 domain family member 8)
- BAD (BCL2 associated agonist of cell death)
- JUP (junction plakoglobin)
- LRCH3 (leucine rich repeats and calponin homology domain containing 3)
- CBX8 (chromobox 8)
- DNM2 (dynamin 2)
- TENM1 (teneurin transmembrane protein 1)
- HECTD3 (HECT domain E3 ubiquitin protein ligase 3)
- NVL (nuclear VCP like)
- DZANK1 (double zinc ribbon and ankyrin repeat domains 1)
- SLC4A1 (solute carrier family 4 member 1 (Diego blood group))
- MAVS (mitochondrial antiviral signaling protein)
- ALAS2 (5'-aminolevulinate synthase 2)
- LPCAT3 (lysophosphatidylcholine acyltransferase 3)
- EYA4 (EYA transcriptional coactivator and phosphatase 4)
- GABARAPL1 (GABA type A receptor associated protein like 1)
- TSTD2 (thiosulfate sulfurtransferase like domain containing 2)

Gene list: CRCGN017_MCF10A.WT.HP_24H:C14
bexarotene 0.33 um perturbation at 24 h in MCF10A.WT.HP (Carcinogenome)
